Organism: Homo sapiens
Source: Harmonizome dataset NIBR DRUG-seq U2OS MoA Box Gene Expression Profiles
Set type: drug perturbation
Association: gene-drug perturbation associations by differential expression of gene following drug perturbation
Measurement: gene expression by RNA-seq

Increased expression (6):
- COX6A1 (cytochrome c oxidase subunit 6A1)
- MT1E (metallothionein 1E)
- UQCRQ (ubiquinol-cytochrome c reductase complex III subunit VII)
- MYH7 (myosin heavy chain 7)
- RPLP2 (ribosomal protein lateral stalk subunit P2)
- C19orf33 (chromosome 19 open reading frame 33)

Gene set: AB-07-KC02_1uM
Dose=1uM, PT2399, HIF2A/EPAS1 inhibitor targeting EPAS1 (Novartis, 91663289)
Link: https://pubchem.ncbi.nlm.nih.gov/compound/91663289
